CERS6
Homo sapiens, Harmonizome dataset LINCS L1000 CMAP CRISPR Knockout Consensus Signatures

ceramide synthase 6.  (NCBI Entrez Gene Database, 253782)

Link: https://ncbi.nlm.nih.gov/gene/253782
Set type: gene perturbation
Association: gene-gene associations by differential expression of gene A following perturbation of gene B
Measurement: gene expression by L1000 assay

Increased expression (250):
DNAJA3, TXLNA, SSBP2, KRT7, SCGB2A2, SCGB1D2, ARHGAP29, KRT14, NVL, PLAAT3, HSPA1A, TFAP2C, PDGFC, BST2, HSPB1, AMDHD2, STXBP2, CALML5, KLK5, WT1, PLEKHM1, DEGS1, CD55, AMH, CTSA,
IGF2BP3, WSB1, SULT1C2, HAL, BCHE, AMIGO2, FGFR1, PRSS21, ITGA3, CD40, NSG1, MMP2, SCGB2A1, L1CAM, SCUBE2, PEG10, ERBB3, CXCL14, AIM2, COCH, ARNT2, PTGER3, CRP, PLA1A, PIP,
MYC, GNA11, CNPY3, IFI6, MGRN1, CXCL10, DSC1, MX2, NPC1, MAGEA1, H2BC12, KRT17, SKIC2, CITED2, NXN, TUFT1, TM4SF4, IRF7, LY6E, LYPD1, CNIH4, TBL1X, SLC38A1, NPTX2, CCNL2,
FGG, CLDN1, CLEC2B, CASP8, NBPF10, OAS3, TNFRSF10B, PDE10A, LAMB3, GNG12, MRPL9, ZNF281, NOAZFP, PAEP, POLG2, SLPI, ZMYND8, PTPN3, ACSL1, CHPT1, CXCL13, PLK2, MCL1, WWC1, ISG15,
RIPK4, SOAT1, NOTCH2NLA, FASTKD3, DMXL2, PKD1P1, RRAGC, ADGRG2, FOXE1, REEP1, FBXO21, FAM13A, IL13RA2, ASS1, SUCO, WASF1, FADS3, HTN3, PPL, MICALL1, TYMP, PON3, RNF34, ECHDC3, ARHGEF18,
SRSF11, UBR4, PRAME, KLC1, EXT1, CA12, RFTN1, ZNF512B, AKAP8, GTF2H2B, SERPING1, PMP22, TMEM45A, VNN1, SLC31A2, OAS1, SREK1, GABRE, ESR1, SLC38A2, WASHC4, TSC22D2, SOCS1, QPRT, OGT,
DNAJB2, FAM50A, RABGGTB, RPL10, HOXD1, PAGE1, RABEP2, SELENOP, ANKLE2, ORC1, NR3C1, HMGCS1, OXTR, FDPS, DSG1, LDOC1, RFX5, WDR26, DLX2, CHAC1, GAB2, SMR3B, MPHOSPH6, RAB7A, RBM26,
USP15, ISCU, FKBP4, KANK2, AADAC, BCAR3, KPNA6, KLK7, AK2, PGGHG, SOD2, PAFAH1B1, SNX10, LCE2B, CCNG2, TPTE, VPS72, SHC1, HOXB7, TDO2, HTN1, KCNMA1, EZR, KPNB1, TRMT1,
TENT4A, NSA2, CNPY2, ARPP19, SDC3, SNAI2, DNM1L, IFI44, TARS1, HSPA6, SLBP, FBXO11, DNAJA1, FBN2, DDT, MNT, RBM5, BPHL, CCT5, RPS27L, SEPHS2, MBL2, RETREG2, TRIM14, HNRNPDL,
APOD, ARG1, ZZZ3, TMEM131L, NCK2, FASN, DVL1, KRT8, BCAT1, LDB1, REV3L, SNAP23, PMM2, TRIB3, ALOX15B, GAL, SH3BGRL, NOP56, KANK1, RHOD, ZC3H11A, SAFB2, IL1RAP, CELF1, IPO13

Decreased expression (250):
LTF, BMP4, GPX2, OLFM4, FABP7, MMP12, PTPRN2, FGFR3, S100P, NDRG2, SLC4A4, ADD3, S100A8, RARRES1, LEFTY1, ALDH1A1, KRT19, CDH1, SELENBP1, CEMIP, XPO7, AOC1, DACT1, LCN2, IGFBP6,
GALNT12, VSNL1, TNNC1, TARP, ATP8A1, TFF3, NEBL, TFF1, MGP, TPPP3, PROM1, SERPINA3, LGR5, ID4, C1orf54, CDC20, GABRP, PADI2, AGR2, MAP2K6, PCCA, ADO, SORBS2, DACH1, LYN,
ZIC1, LGALS1, CARMIL1, PTPRD, SLC15A2, LPXN, CCN2, RNASE1, TSPAN7, NUDT9, SLC2A10, LTBP1, SFRP4, AGT, CYBA, TMEM47, ACTA1, LCK, FAM107A, GSTA4, S100A9, ACTA2, CREB3L1, ALDH3A1, CALB1,
SPARC, SLC44A4, CTSK, CD177, PPM1H, IRF6, ASRGL1, NRCAM, CSGALNACT1, TSPAN1, ELN, COX7A1, LYZ, NFATC3, DHRS3, MB, CLCA1, BGN, GZMB, ESRP1, SPRR3, PTK2, SFRP1, PARM1, STEAP1,
MAL, CEP15, NTRK2, SPINK4, FCGBP, ERAP2, SERPINA1, LRRN3, LXN, FMO2, INHBA, ARID4A, NR3C2, GPA33, SULF1, NFASC, RNASE6, ABHD2, MSMB, SORD, MUC2, DEFA5, MYB, GLUL, FAM171A1,
MYBPC1, CSTA, TTN, SRC, PRF1, TNFAIP3, IDH2, ADIRF, P2RX5, TCN1, NES, LGMN, GCLC, CEACAM5, STK38L, S100A14, KCNJ2, FXYD3, FKBP10, SMAGP, SLN, ITGB7, CNTN1, SERPINF1, CLDN8,
TMEM14A, CLCA4, KRT13, WWTR1, MYL1, CSRP2, RCAN1, CXCL12, PRR5L, TNFAIP6, RASGRP1, SLC2A3, SELL, CD74, IDO1, XYLT1, FAR2, ADAM19, PLN, FBLN5, STC1, TRIB2, CD302, AK1, RHOBTB3,
DEFA6, IFITM1, GPM6A, DNASE1L3, FGF1, EFEMP1, ADAM28, COPS7A, TSPYL5, ITGB2, GPM6B, LRRC17, MT1E, ADH1C, NME5, S100A7, NR1H2, DIXDC1, NBL1, GLIPR1, CXCL8, REG3A, CXCL5, PTPN7, SLC16A4,
SELENOW, BBOF1, SDC2, COMP, DHRS9, GALC, PDE4B, NT5E, CDS1, ASCL1, TPBG, PI3, SPOCK2, CACNA2D2, MAGEH1, H2AX, CD8A, ABCA8, MFHAS1, ATP2C2, PDZRN3, AKT3, SERPINB6, ST14, SH3BGR,
ALCAM, MAPRE2, POSTN, ECM2, SRPX2, TCIM, NOX1, ARHGEF6, CEACAM6, MARCKS, SLA, FGFR4, TBX2, MMP9, TMEM176A, ACTC1, SYNE1, SLC22A4, PDLIM3, FXYD1, CD93, CHP1, MDFIC, BIN1, PTGER4
